Organism: Homo sapiens
Source: Enrichr library LINCS L1000 Chem Pert
Set type: genes differentially expressed after treatment with a drug or compound
Resource: https://clue.io/

Up-regulated or higher (175):
ABCA1, ABCC3, ABCG1, AMIGO2, AMPD3, ANXA3, ANXA4, ASAH1, ATF4, AVPI1, BEX1, BNIP3L, BTG1, CACNA1A, CAMLG, CBLB, CCDC92, CCN5, CCNB1IP1, CCNG2, CCPG1, CDKN1C, CH25H, CHGB, CIRBP,
CITED2, CPM, CPQ, CREBL2, CSNK2A2, CTSK, CUL7, CUTA, CUX1, CYTH1, DARS1, DCLK1, DDIT3, DNAJB2, DUSP1, DUSP4, DUSP6, EGR2, EGR3, EIF3E, EIF3F, EIF3L, EIF4B, ELOVL4, EPAS1,
FAM50A, FAXDC2, FBXW4, FNTA, FOSB, FOXN3, FOXO1, FOXO4, GAB2, GABARAPL1, GADD45B, GALC, GATAD1, GDPD5, GLS, GOLGA8A, GOLGA8B, GOLGA8H, GPATCH8, GPR137B, GPX4, GSN, H2AC25, H2AC6, H2BC5,
HBP1, HEBP1, HEXA, HLA-E, HSD17B11, HTATIP2, IFI6, IFITM1, IGBP1, INSM1, IRS2, ITPR3, KDSR, KLF5, KLF6, KRT7, KYNU, LAMA3, LAMB3, LAMC2, LETMD1, LGALS3, LGALS3BP, LY75, MAF,
MAFF, MAN2A1, MAOA, MAPK13, MCUR1, ME3, MET, MNT, MTMR11, MXI1, MXRA5, MZF1, N4BP2L2, NBEA, NMRK1, NOP53, NPC1, NPIPA1, OPTN, ORAI3, OSBPL1A, PARP6, PDGFC, PGLS, PHYH,
PIK3IP1, PILRB, PKD1P1, PLAAT3, PLBD1, PNRC1, POLR1D, PPFIBP2, PPP1R15A, PTGES, QPCT, RAB9A, RELB, RGS10, RHOF, RIOK3, RPL28, RPL36, RPL4, RRAGC, RRAGD, RSRP1, SEMA3C, SEZ6L2, SLC16A6,
SNAP25, SNHG32, SPAG9, SPATA20, ST3GAL5, STAT5B, STX1A, SULT1A1, TAF1D, TFPI, TMEM135, TPP1, TRA2A, TSC22D3, TSPAN31, TXNIP, VAT1, VDAC1, VPS13C, WDR13, WDR45, YPEL5, ZC2HC1A, ZNF277, ZNF91

Down-regulated or lower (207):
ABCD3, ACAT2, ANP32E, ASF1A, ASF1B, ASPM, ATAD2, AUNIP, AURKA, AURKB, BARD1, BCHE, BIRC5, BRCA1, BTG3, BUB1, BUB1B, C4BPA, CCNA2, CCNB2, CCND1, CD69, CDC20, CDC25A, CDC45,
CDC6, CDC7, CDCA3, CDCA8, CDK1, CDK2, CDKN3, CEACAM5, CENPA, CENPE, CENPF, CENPM, CENPN, CENPU, CEP55, CHEK1, CIT, CKS1B, CNN3, COBLL1, CPB2, CSE1L, CSRP2, CSTA, CYB5A,
DBF4, DEPDC1, DHCR24, DHFR, DLGAP5, DNA2, DSCC1, DTL, DYNLT1, E2F8, ECT2, EMP2, EPB41L2, ESPL1, EXO1, FAM111A, FANCI, FBXO5, FEN1, FGFR3, FIRRM, FOXM1, GCLM, GINS1, GINS2,
GINS3, GINS4, GMNN, GPX2, GTSE1, GUCY1A1, H2AX, H2AZ2, HAT1, HBB, HJURP, HMGB2, HMGCS1, HMMR, ID1, IGFBP2, IGFBP5, IGKC, IGL, KIF11, KIF14, KIF15, KIF18B, KIF20A, KIF23,
KIF4A, KRT13, KRT4, KRT5, LBR, LEF1, LIG1, LMNB1, MAD2L1, MAL, MCAM, MCM10, MCM2, MCM3, MCM4, MCM5, MCM6, MELK, MKI67, MYBL2, MYCBP, NCAPD3, NCAPG, NCAPG2, NCAPH,
NDC1, NDC80, NEIL3, NEK2, NR2F1, NUDT1, NUSAP1, OIP5, ORC6, PBK, PCLAF, PCP4, PDE4B, PHGDH, PI3, PKP1, PLK1, PLK4, POLA2, POLE2, POLR3K, PPP1R3C, PRC1, PRIM1, PRPS1,
PSAT1, PTGDS, PTTG1, RACGAP1, RAD51, RAD51AP1, RAD51C, RAD54B, RAD54L, RFC3, RFC4, RFC5, RNASEH2A, RPA3, RRM2, S100A7, S100A8, S100A9, SDF2L1, SEC22B, SERPINA3, SGK1, SHCBP1, SKA1, SKP2,
SMAD1, SMC2, SNRNP25, SPAG5, SPC25, SPDL1, SPRR1A, SPRR2B, SPRR3, STIL, SUV39H1, TACC3, TIMELESS, TK1, TMEM97, TMPO, TOP2A, TPX2, TRIP13, TSPAN13, TTK, TUBG1, TYMS, UBE2C, USP1,
USP14, VRK1, WDHD1, WT1, YKT6, ZWILCH, ZWINT

Gene set: LJP005 A549 24H-torin-2-1.11
